# AXL knockdown 96h MCF7

Organism: Homo sapiens
Source: Enrichr library L1000 Kinase and GPCR Perturbations
Set type: genes differentially expressed after knockdown, knockout, mutation or overexpression of the named gene
Resource: https://clue.io/

Up-regulated or higher (300):
AAK1, ACTN3, ADA, ADAM12, ADAM5, ADAMTS6, ADCY6, ADTRP, AGAP2, AKR1C4, ALAS1, ALX3, AMPH, ANKRD36BP2, APOC3, APOO, ARHGAP25, ARSA, ART1, ART4, ATP6V1G1, ATPAF2, BCL2L13, BCR, BTC,
C22orf46P, C5AR2, C9ORF38, CADM3, CASS4, CATR1, CBX8, CCDC121, CCDC28A, CCR2, CDK16, CEBPD, CFAP46, CHD2, CHRDL1, CHST4, CIITA, CNTN5, COL5A3, COPS2, CRELD2, CSNK1A1, CTIF, CTNS, CXCR1,
CYFIP1, CYP2C8, CYRIB, CYSLTR1, DAGLA, DDR1-DT, DEPTOR, DESI1, DFFA, DGKE, DHX58, DNAJC17, DNAJC28, DNAL4, DPPA4, EDA, EFNA2, EFNA5, EFR3B, EIF2B4, ELL, ENTPD5, EOLA1, EOLA2, EPAS1,
EPB41L5, EPS8L3, ESM1, EVL, EXO5, FAABTP, FAM153A, FAM224A, FAM76A, FARP2, FASN, FBXW10B, FGF23, FIS1, FLJ11292, FLJ21369, FLT1, FNDC11, FOXO3, G6PC2, GAL3ST1, GALNT8, GAS6, GBF1, GCNT4,
GDF10, GDF9, GJA9, GJB4, GLO1, GLRA3, GM2A, GPATCH8, GPR107, GPR173, GUCA1A, H2AC16, H2BC17, HBB, HCAR3, HCRTR1, HEMK1, HLX, HMGCL, HNRNPA3P1, HNRNPM, HRH4, HSD17B1, HSD17B14, HSPG2,
HTR1B, IDH3G, IFNA10, IFNA5, IFT54, IL15RA, INPP4B, ISCA1, ISG20L2, JHY, KCNJ5, KDSR, KIAA0753, KIAA1654, KLHL35, KLRF1, KRT19P2, KRTAP2-4, KRTAP9-9, KXD1, LCOR, LGALS13, LIMK2, LIN28A, LINC00260,
LIPF, LOC100093698, LOC100127972, LOC100505870, LOC100505960, LOC92249, LRIT1, LRP2BP, LRRC1, MACF1, MACO1, MAGEA8, MAP7, MAPKBP1, MARCHF2, MARS1, MBTD1, MC2R, MED12, MED17, MFN1, MORC1, MSH4, MT4, MTFR1,
MTMR9, MTRF1L, MYCNOS, MYO1D, NDUFA13, NEU3, NFATC1, NIT1, NOL12, NOP10, NPHP1, NR2E3, NR2F6, OGFOD1, OPRM1, OR1E1, OR2H1, OR5I1, OTUD4, OVOL2, PABPC1, PABPN1, PAM16, PARK7, PCDHA9,
PCDHGB5, PLEKHM1, PLG, PLXNB3, PNISR, POLR2B, POLR2J4, POU2F1, PPBPP2, PPFIA1, PRO2964, PRPH2, PSORS1C1, PTPRO, RAB20, RAB30, RACK1, RAD51D, RAD52, RALYL, REPS1, RGS11, RGS3, RHPN1-AS1, RPA4,
S1PR5, SAV1, SCAMP5, SCN8A, SEC63, SELE, SERPINC1, SERPING1, SHBG, SIGLEC8, SLC25A28, SLC25A30, SLC28A2, SLC2A4, SLC38A2, SLCO1A2, SLTM, SNRPA, SNX13, SNX29, SPICE1, SQOR, SRCAP, SUGP1, SULT2A1,
SUPT7L, SYCE1L, SYCP1, SYNC, TAAR2, TACO1, TACR1, TACR2, TAF9B, TARDBP, TBC1D2B, TECTA, TEK, TFDP3, TIMM50, TNC, TNFRSF11A, TNNI3, TOP6BL, TOX4, TRAM1, TRIM10, TRMU, TRPM3, TTYH1,
UBQLN3, UBR2, UNC5B, USP22, USP29, VAC14, VAMP1, VENTXP1, VN1R1, WNK1, WNT1, XIAP, YIF1B, ZBTB22, ZFP2, ZKSCAN1, ZNF117, ZNF136, ZNF235, ZNF331, ZNF354A, ZNF355P, ZNF362, ZNF675, ZNF804A

Down-regulated or lower (300):
ABCB9, ABHD14A, ACVR2A, ADAMTS8, ADAMTSL2, ADH5, ADH6, AIRE, ANGPT4, ANKRD26, ANKZF1, AP4S1, APPBP2, ARFIP1, ARSF, ASCC3, ATF2, ATF6B, ATF7, ATP2C1, ATP6V1D, ATXN1, ATXN7L1, BAD, BCHE,
BDH1, BFSP2, BIN2, BNIP3, BRD3OS, BSCL2, BUB1, C11ORF48, C14ORF56, C1D, C22orf31, C2orf72, CACYBP, CADM4, CAND1, CAND2, CC2D2B, CCSER2, CD7, CDH10, CDHR1, CDK11A, CDK2AP2, CDK4, CDK6,
CDKL5, CDX4, CERT1, CHIA, CIZ1, CKAP5, CLPP, CLUL1, CNOT9, COG4, COL4A3, COMT, COPS8, COX6B1, CRTC3, CSK, CTCF, CTNNAL1, CYTH3, DAPK3, DCTN5, DDX23, DDX54, DENND4B, DLK2,
DLX6, DNAJC9, DPY19L1P1, E2F1, ECH1, EEF1G, ELK1, EPB41L2, EPM2AIP1, EPRS1, ERBB3, ERP29, ESD, EZH2, FAM120C, FAU, FBXO40, FCAR, FCN1, FCN2, FES, FGD1, FOSL1, FOXD2, FOXRED2,
GFRA3, GID8, GMPPA, GP2, GPD2, GPR32, GRB14, GRIA3, GRM7, GTF2I, GTF3C4, H1-1, H2AC4, H2AX, HIF1AN, HKDC1, HOXD9, HS2ST1, HSDL2, ICAM3, IDI2-AS1, IGH, IKZF4, INCENP, INPP1,
INPP5J, INSL3, INTS5, ITGAE, JAK3, JMJD6, KANK3, KBTBD4, KCMF1, KCNC4, KIFC3, KLF17P1, LBR, LOC100130741, LOC644450, LPA, LRRC20, LRRFIP2, LTA4H, MALT1, MAN2B2, MAP3K1, MCCC2, MFAP3, MLLT11,
MMRN1, MRPL23, MRPS34, MTCH2, MTERF1, MTNR1B, NAGPA, NCF1C, NDUFC2, NELFB, NEU2, NIPAL3, NOSIP, NOVA2, NPAS3, NUCKS1, NUDT1, NUP210, ODAD2, OGG1, OPA3, OR1D2, ORAI2, OTUD7B, PACC1,
PAK2, PARP1, PCDHA2, PCDHB11, PCDHB13, PCMT1, PDSS2, PEPD, PFDN6, PFKFB4, PGP, PI4KB, PIGC, PKNOX1, PLCG1, PLEKHA2, PLEKHB1, PLK4, PNLIPRP1, PNMT, POFUT1, POLA2, POLR2D, POLR3F, POMC,
POU3F1, PRKAA2, PRKAG1, PRMT8, PRPF18, PSMD1, PSPN, PTPN18, PURA, RAB5IF, RAD9A, RANBP2, RBM12, RCC1L, RFC2, RIOX2, RITA1, RNH1, RPLP1, RPS10, RPS13, SAC3D1, SARDH, SCAPER, SCPEP1,
SETD1A, SGSH, SH2D1A, SI, SIKE1, SIX2, SKP1, SLC16A4, SLC25A12, SLC35B1, SLC35D2, SLC6A6, SMARCA2, SMIM8, SMS, SNF8, SNTB2, SOAT2, SOCS5, SP2, SPART, SPG21, SPHK2, SPRED2, SRPRB,
SRSF7, SSX5, ST8SIA1, STAB2, STAT5B, SURF2, SYNE2, SYT1, SYT11, TADA2A, TAF10, TARBP2, TATDN2, TCERG1, TCTA, TDP1, TGM1, TGOLN2, TIMELESS, TIMP4, TLX1, TMEM109, TMEM121, TMEM258, TMF1,
TOP3A, TP53TG5, TPSD1, TRD, TRIP4, TSKS, TSN, TSSK1B, UBE3B, UBR4, USP19, USP7, VDAC3, VEGFD, VIPAS39, WASHC3, WDCP, YY1AP1, ZC3H7A, ZFP37, ZNF174, ZNF556, ZNF639, ZNHIT6, ZSCAN12
